Organism: Homo sapiens
Source: Harmonizome dataset LINCS L1000 CMAP Chemical Perturbation Consensus Signatures
Set type: small molecule perturbation
Association: gene-small molecule associations by differential expression of gene following small molecule perturbation
Measurement: gene expression by L1000 assay

Increased expression (232):
COL9A3, EDN3, SDF4, HPCAL1, TNPO3, ARHGAP25, ADTRP, LRRFIP1, FUS, ATP6V0C, ITM2C, CTSA, SMPD3, DMWD, SGSM3, TMBIM6, OGDH, MC5R, IMPDH1, EZH2, SLC30A3, SDC3, ERP29, AOC2, HSD11B2,
SDF2L1, DNAJC7, CREG1, G6PD, KRTAP5-8, HLA-G, LHCGR, LOXL3, LILRB5, GDPD2, KCTD5, TCN2, TP53I11, AGRP, KRT2, P2RY4, ILKAP, GALR3, PLEKHA1, PI4KA, PCSK5, NBEAL2, YKT6, GAL3ST1, DAP3,
FOXL2, ZRSR2, DHTKD1, ALAS1, ENDOU, SRP14, LORICRIN, NCK2, DLX2, GNS, MLNR, KLK13, SLIT1, CDKN1C, FASTK, CALML5, LMBR1L, B3GALT5, ETS1, SFSWAP, NOLC1, CABP5, ALOX12B, IGF2R, MAPRE2,
SH3BGRL3, TSPAN7, CDK5, CHRNB4, ARVCF, LTBP4, PPP2R5A, SLC33A1, ADAMTS12, CAPZB, PI4K2A, ABCD1, SIGLEC6, DOT1L, RLBP1, GCK, EEIG1, TMSB15A, HSP90B1, PLCG1, MLN, MAST2, KLHL18, MEP1A, SLC25A1,
ZNF212, ATP5F1B, MCHR1, WDTC1, CDON, NRDE2, SERF2, KLK5, LSG1, TREML2, NAGK, PIAS1, ROGDI, NXPH4, IL11, CRYBA4, LYPLA2, GALR2, FAM222B, KCNG1, GLYR1, KCNK13, MMP26, LIMCH1, YWHAH-AS1,
SCARB1, SECTM1, LY9, MANBA, SMO, THRB, OPRD1, ZNF324, LAMB1, CLDN17, CCNP, UTP6, ANKRD55, P4HB, APP, TTC21B, MYL6, SMARCC1, GAL, DSG1, RHOT2, ATP6V0D1, CCR4, XCR1, CHMP1A,
PSAP, ATP1B3, PDIA4, ADAM15, DGKA, PFKFB4, TMEFF1, CIB2, ARL14, VGF, TPH1, LY6G6C, GLCE, DDX27, CDK2, GNG12, LYVE1, KCNK7, CXCR5, SMAD5-AS1, H1-10, ABHD17A, HNRNPA1, WLS, UNC5B,
CD5, STX2, NOL3, KRT76, BAIAP2, CRELD2, RAB4B, CRAT, PRR13, TOB1, ST6GALNAC4, HBE1, BTNL2, PLD3, SLC28A2, KATNB1, KHDC4, CCND3, DLK1, TRAF3IP3, BLVRA, AGPAT4, ADM2, NUCB1, ABCA7,
HERPUD1, ACADS, GNAI2, ACE, VENTXP1, CRHR2, FCMR, CHP2, RXRG, OAZ1, PDIA3, CBX4, KRT81, EFCC1, PDC, LY6H, MSX1, DMPK, ECI2, FHOD1, KREMEN2, SEMA3E, YIPF3, SPTLC2, MYO1A,
BRME1, OAZ2, KRT1, SEC61A1, DDX23, FBXO38, DMP1

Decreased expression (190):
TCEAL4, RBM15B, DLGAP5, PIK3R1, FAT2, LRRC40, DHPS, CDS2, NFAT5, HPD, LOXL1, KRAS, FZD1, MIR124-1HG, CCN3, PPP4R1, TAGLN, GUCY1B1, SMARCA4, OXCT1, SPIN1, PSMG2, ATP7A, ITGBL1, SIRT5,
TRIM13, NTM, TENM4, CDK14, PFN2, SLC12A8, ZNF443, FBXL2, C3, KPNA3, CCR5, AOX1, ECSIT, MMP7, SMC3, SLC19A4P, RNLS, PRRX1, AKAP4, INPP4B, DCUN1D1, AASDHPPT, CDH6, VAPA, TFAM,
PUS7L, LIN7A, GEMIN8, F7, HEATR6, UFL1, TMEM106B, DEPTOR, PRKCI, C3AR1, ZNF124, AZI2, NR1D2, STXBP2, TRIM29, STS, NUP133, SRPRB, NIPSNAP1, ADGRF1, SUGCT, PSTPIP2, BCKDHB, LOX, FPR1,
ALDH3A2, CCDC90B, DYNLL1, ABCC4, CPPED1, PLAAT2, RDH14, USP22, SLC12A6, CEP57, NAA50, GALNT1, EXD2, SLC4A1, CCNB1IP1, KATNBL1, NNMT, KCNA5, TNP1, RABGGTA, TBC1D16, IPO5, PLN, SNAP91, SPIDR,
OGFRL1, ACTA2, CILP, JRKL, PKD2, CD84, GMNN, ST6GALNAC2, MEGF9, TDO2, ATP10A, EOGT, LINC01963, NTAQ1, ZNF33B, GMPR2, GADD45GIP1, CDC42EP3, ZFP64, RMND5B, NACC2, TREM1, RSAD2, CD86, STAC,
RRAGD, PUDP, NEK4, SMAD7, TIMM9, IRS1, AIM2, TAF5L, TTC27, RTP4, SASH3, GYG1, CACNB4, SINHCAF, S100A2, RGN, SMAD2, AIF1, HES2, LUM, GPR183, NUDT4, LXN, APPBP2, NPY,
BICRAL, CLDN10, KRT5, PBRM1, CNN1, TMEM260, HOXC8, PRB3, PSG7, SYCP1, ENTPD1, RBBP8, CD38, ZFAND1, ANAPC15, MAP3K20, TMSB4Y, APOM, MALT1, THAP12, STK17B, CCL15, DIPK1A, GEMIN6, TSPYL5,
MUC16, HMGXB4, PNPLA4, MAPK6, RPH3A, ENPP1, BACE1, PRSS23, TYMS, FBXO34, DNAAF2, TMX1, SORL1, BMI1, RNF115

Gene set: BRD-K86073842
